LJP006 A549 24H-BMS-345541-10
Homo sapiens, Enrichr library LINCS L1000 Chem Pert

Set type: genes differentially expressed after treatment with a drug or compound
Resource: https://clue.io/

Up-regulated or higher (113):
RGS5, SATB1, PLVAP, FRZB, BST2, IL6, ADD3, PRDX2, SST, PEG3, CCNG2, HBE1, DNAJC6, CFB, MGP, LAMP1, MT1E, FOSB, SESN1, ATF3, DHRS2, BHLHE40, A2M, SMARCA4, THBS2,
H1-2, TF, CD48, MT1M, COL15A1, AGT, TNFSF10, CXCL13, GPX3, VTCN1, UGDH, TACSTD2, GATA3, CCN1, OLFM4, GREM1, PDE2A, GLUL, ALB, EPAS1, RBP1, MT1G, WSB1, TSPAN7, EXT1,
PERP, CXADR, FOS, IFITM2, EGR1, CFI, GADD45B, RELN, AQP1, FOXF1, PLAGL1, SELENOP, PDK4, PEA15, ID4, ZNF91, ACKR1, RSAD2, ERBB4, ANPEP, GPM6A, ENPP2, MYLK, HOMER3, DDX17,
GPC3, SFN, SPARCL1, GUCY1A1, AREG, FRY, ADIRF, RIOK3, IFITM1, CD59, KDM3A, MUC1, GUCY1B1, EFNA1, TXNIP, SERPINA3, C3, MT1X, SCD5, LCN2, AOC1, NR4A2, ISG15, CDKN1C, ARHGDIB,
ITM2A, EMP1, ADH1B, IGLL1, MT1F, DSP, CD93, ASPN, GPNMB, IGFBP7, JUP, HCAR3, FOXC1

Down-regulated or lower (46):
- RAB4A (RAB4A, member RAS oncogene family)
- SLC7A1 (solute carrier family 7 member 1)
- YWHAE (tyrosine 3-monooxygenase/tryptophan 5-monooxygenase activation protein epsilon)
- ALDH3A1 (aldehyde dehydrogenase 3 family member A1)
- RGS2 (regulator of G protein signaling 2)
- S100A6 (S100 calcium binding protein A6)
- CD44 (CD44 molecule (IN blood group))
- CEACAM5 (CEA cell adhesion molecule 5)
- PLXNC1 (plexin C1)
- TFF1 (trefoil factor 1)
- PCM1 (pericentriolar material 1)
- MARCKS (myristoylated alanine rich protein kinase C substrate)
- S100A10 (S100 calcium binding protein A10)
- CBR3 (carbonyl reductase 3)
- TOP2A (DNA topoisomerase II alpha)
- PBK (PDZ binding kinase)
- BASP1 (brain abundant membrane attached signal protein 1)
- CDC25B (cell division cycle 25B)
- TIMM9 (translocase of inner mitochondrial membrane 9)
- ADGRE5 (adhesion G protein-coupled receptor E5)
- MYO10 (myosin X)
- ETV5 (ETS variant transcription factor 5)
- POLE2 (DNA polymerase epsilon 2, accessory subunit)
- AOPEP (aminopeptidase O (putative))
- CIAO3 (cytosolic iron-sulfur assembly component 3)
- CA12 (carbonic anhydrase 12)
- NUP62 (nucleoporin 62)
- ST3GAL5 (ST3 beta-galactoside alpha-2,3-sialyltransferase 5)
- MREG (melanoregulin)
- LASP1 (LIM and SH3 protein 1)
- DDIT4 (DNA damage inducible transcript 4)
- GPX2 (glutathione peroxidase 2)
- CYP1B1 (cytochrome P450 family 1 subfamily B member 1)
- LOXL1 (lysyl oxidase like 1)
- CEP57 (centrosomal protein 57)
- MRPS12 (mitochondrial ribosomal protein S12)
- PRKCA (protein kinase C alpha)
- ALDH3A2 (aldehyde dehydrogenase 3 family member A2)
- TACC2 (transforming acidic coiled-coil containing protein 2)
- DLGAP5 (DLG associated protein 5)
- ALDH1A1 (aldehyde dehydrogenase 1 family member A1)
- MLPH (melanophilin)
- PLCB4 (phospholipase C beta 4)
- BPHL (biphenyl hydrolase like)
- PIP4K2B (phosphatidylinositol-5-phosphate 4-kinase type 2 beta)
- CEP15 (centrosomal protein 15)
